Organism: Homo sapiens
Source: Harmonizome dataset Carcinogenome Chemical Perturbation Carcinogenicity Signatures
Set type: small molecule perturbation
Association: gene-small molecule perturbation associations by differential expression of gene following small molecule perturbation
Measurement: gene expression by L1000 assay

Increased expression (1000):
PEX11A, ABCC5, STK10, ADGRE5, P4HTM, E2F2, PPARG, NR3C1, RPP38, MEF2C, PHKG2, VAV3, HOXA10, RRS1, EPN2, GATA3, ABHD6, BZW2, PRKCD, MAP7, SLC27A3, DDX51, MOK, CDPF1, DYRK3,
CNPY3, NR1H2, GSTZ1, DHDDS, SPINT4, GFOD1, PPP1R13B, TRAIP, PDZD7, LIM2, H2BC21, KLRC1, COLQ, NPIPB6, FRAS1, EPHA3, CDK5R1, LNPEP, IKZF2, KDM5A, RPGR, KCNC1, CLPX, CCDC177, TIMP2,
KRTAP2-3, OR1D2, INPP1, CCL1, OR7A17, EDDM3B, HLA-DRA, SLC10A1, KLRC3, PDE6A, LCOR, H2BC12, COL19A1, CEP97, PSG5, CCDC92, IKZF1, BMP10, BSN, CASC3, NPVF, PCDHGA10, PRKCQ, LGALS14, MAST2,
SGCG, COLEC10, RUNX2, PLS1, LUZP4, KLHL29, LRRTM2, OR3A3, GNAT2, OR10H3, KCNAB1, SHBG, FAM204A, SH3TC2, RFX3, CASP10, TMLHE, ZFR2, IL22, SH2D3C, DRD5, OR1E2, AOC2, CHRM5, RELB,
CASS4, KIF26B, MAP7D3, PAX9, OR2B6, IL36A, PCDHGA1, HOXA2, IFNW1, DCAF1, PRKCE, MTM1, VPS50, RBMS3, PSG6, BMP8B, SYNE2, PRDM5, QPCTL, MMAB, FSTL4, GAD1, MTNR1A, CYP2C9, NMBR,
CAPN1, GP6, SLC12A6, APOL5, ADAM30, ADAMTS6, SLC5A7, RUNDC3A, OTC, ZNF343, SPATA7, SPATA31A3, SUV39H2, SLC24A4, MTHFD2, NTN1, SCN4A, GPER1, TAS2R16, ART4, MGAM2, OPCML, TSHB, WRNIP1, UGT2B15,
PAX1, GPR50, SPATA17, OR1E1, GPR173, TBX4, OR1G1, BRS3, COQ8B, ANKRD34C, OPN1SW, CDH9, IL9, TRHR, CNTNAP3B, HDAC5, ASIC1, KRTAP1-3, INPP4B, SYTL2, NOTCH1, LGALS13, ZNF507, IFNA10, OR1A1,
ADAM20, AMDHD2, HTR3B, FAM135A, HABP4, BTNL2, OR1A2, CNTN5, CASP2, CCDC57, RNF17, DEFB126, CRB1, NR1I3, GABRB2, IRF5, ADAM21, OR2J3, MAGIX, DCAF4, CRISP1, KRTAP5-3, PSG2, SYN1, HCFC2,
DLX6, CSPG4, ULBP2, ATP6V1G2, CRYGA, EDDM3A, SNAP25, VIPAS39, HOXB8, RANBP17, ADAM7, HERC3, KCNJ10, MED31, HID1, SP4, NPHP1, HS3ST3B1, GNG13, GABRA3, MC5R, IKBKE, ATP11B, LOC107985101, OMG,
CTAGE1, RRH, TAS2R8, KCNA10, SLC13A4, MACO1, TEC, PCDHB1, C8B, OR2F2, ITGA10, VN1R1, AJAP1, MAGEC3, OR11A1, NKX2-1, PLSCR2, FBXO22, RGSL1, CEP41, GABBR2, LRP1B, NSD3, KCNH4, C2CD2,
POMT2, UBQLN2, PRH1-TAS2R14, KCNJ6, SCN2A, GFM1, INPP5K, OLAH, HDGFL3, SRC, GJD2, SPIN2A, PSG11, TBX5, KIFC3, HNF4G, CETN1, PURG, YIF1B, ZIC4, TBCEL, OR7A10, VGLL3, SLC25A30, ZNF225,
OSGIN2, TMEM156, ITGB3, OSBPL7, NRG2, ADRB2, TANC2, PEX5L, ZCWPW1, TFDP3, NOX3, SPAM1, KCNJ3, NYX, UST, CYP3A4, RAG2, FSHR, CABP5, AIPL1, KNL1, REM1, PARD6B, IL26, DNAAF3,
ELOA2, BMP15, CHRNB3, SGPP2, PARP11, AGAP2, ONECUT1, LSM14B, GPX5, IL4, ZFP91, SLC35A3, FOXE3, TRPC7, GRM7, TET3, ZFP36, SLC52A1, AKAP3, EDA, TDRKH, ADAM18, PFKL, GSTA3, STXBP5L,
KCNAB3, GRIK4, FGF16, EPHB1, OR5I1, MINAR1, SNAP91, SMG9, PIK3R5, ZBTB25, GPR45, IFNA2, KCNQ4, IL17F, BICRA, CILK1, IFNA5, MAPKAPK2, OR1D4, CIAO3, TAS2R13, IFNA21, MTA2, SGCA, PPEF2,
NR1D2, FGF12, ATG10, CHRNE, KIF24, ZNF235, GEMIN7, VEZT, NSUN7, SIGLEC8, FOXD2, CDH20, FOXN1, GLRA2, HERC6, IFNA16, TEX12, PAX4, WDR4, OVOL3, SYTL3, LIPE, CACNG2, RPS6KA5, EXOC6B,
OR3A1, ZNF226, CALCR, CNTN6, P2RY4, BIRC2, PCDH11X, IL10, VPS37B, OR2C1, KRT12, POM121L2, RNASEL, ANKS1B, XPNPEP1, TXNRD1, IAPP, RAD51B, TACR3, GRIK3, PPM1A, TCP11L1, LCT, USP29, KLRC4,
B4GALT6, CCL16, GPR17, TRDMT1, TAS2R3, CFAP68, NOS1AP, MNAT1, SLC7A6, KDM5C, OR7E24, PCDHGA11, GPATCH2L, INSRR, IFNA1, LRRC3, GABRA4, GPR132, KDM4D, RAPGEF1, ZBTB33, ANKRD36C, PACC1, TAS2R7, XCR1,
CCDC82, CNGA1, WNT16, PYGM, SYN3, CNKSR2, POU3F4, CASQ1, ANGPT1, POU3F3, EZH1, MASP1, HTR1B, PAX7, TESPA1, NPY4R2, NOSIP, LRIT1, CFAP43, APBA1, CCNF, RAB40A, TAS2R4, CPT1A, MMP27,
LOC100996750, BPY2B, BACE2, FBXO40, CACNA1B, CDC45, DAGLA, TNR, CYP2C8, S1PR2, SCN10A, DRP2, GJA9, EFR3B, KLHL36, G6PC2, DOP1A, PTTG2, GPRC5D, ULK1, TAF1, IL3RA, ADCY10, KCNA4, S100A5,
SLC17A4, SLC9A3, DMTF1, CELA2B, RXRG, FETUB, CRYBA4, HCN4, CFHR3, OXCT2, DGKB, RDH8, NTNG2, FASLG, RRAGB, MCHR1, CA10, JADE2, GABRQ, KIAA0513, ATXN3L, CCDC30, GCM1, GNRHR, AARS1,
CTXND1, A4GNT, SPO11, PCDHB8, EYA3, BMP3, SSTR1, CCNT1, OR10H2, CXCL2, MYH7B, TIGD6, CEND1, PRDM9, HSPB7, B4GALNT1, ULBP1, POM121, NPBWR2, NRXN1, PPP4R4, CNGB3, CAMK4, QSER1, RAB11FIP2,
PRKG2, CBL, CAMK1G, CHRM2, PAPOLB, MPP2, CHEK2, ASCL3, C5AR2, ACOXL, CYTH4, DLK2, RAVER2, AKAP6, PPP3R1, STEEP1, HTR1F, RCVRN, CIBAR1, CHN1, NCR1, GML, POU6F1, FEZF2, ALCAM,
KIAA1549L, CA5B, MEP1B, RNLS, RDH5, NDUFAF5, RLBP1, CARD14, AKAP5, EFNA2, GPR63, SPICE1, ZEB2, DLX4, TPGS1, SPATA6L, MYC, CRHR2, TMEM143, SMR3A, MAGEB4, GSTT4, KRT35, ADGRE2, APOBEC3F,
ETV3, TAAR5, ARHGAP24, IFNA7, SPMAP2, CLDN14, OR2H1, RGS7, PZP, KCNA1, ZNF154, MYBL1, INPP4A, MC3R, JAG2, VSIG2, MIMS2, UPK2, CAMTA2, BARX2, UNC13A, PPP2R5A, NOVA2, TIAM1, DDX54,
BRINP3, DUOX1, OPN1MW3, MAGEC1, GNAT3, TMEM212, H1-2, PRKACG, MTMR7, PITPNM3, GUCA1B, TRMT9B, EPS15L1, RNF122, NTSR2, FCN2, PRDM13, OR2S2, DRD1, FRMPD4, TRIM10, TRPC5, SSX3, TNMD, GDAP2,
CCDC85B, ATF3, CELA3B, NXPH3, SHH, SAXO6, OCM2, CCDC134, CDH18, KIF5C, TEX13A, SCGN, CYSLTR1, DNAH2, GAD2, MLH3, DNAJB5, CDY1, MINDY3, B3GALT5, EXTL1, EMC10, NR5A1, MLYCD, GAN,
HAO1, DENND4A, CIDEA, TCEANC2, ODAD2, GPHN, FSCN2, MORC1, KCNQ3, DLGAP1, TECPR2, TSPO2, CFAP46, ERO1B, SFMBT1, TOP3A, CRYGB, APOBEC2, POU1F1, EHMT1, MLNR, PDZRN4, NRDE2, TBC1D30, LTK,
OR2J2, TRPM6, YAF2, SLC37A1, HPCAL4, CYLC2, OR1F1, CENPC, NF1, ZNF280B, GALR2, CCDC121, ADAM29, PLEKHG5, UBE2O, IL1RAPL2, ZNF221, GP5, FGF23, IRS4, MYOZ1, TRIM49B, MS4A5, HNRNPUL2, PCSK2,
PRKN, ARPIN-AP3S2, NR6A1, VAV1, PRAMEF13, CAMK2B, CCDC144A, SSTR4, TRPA1, USH2A, CA6, MYO16, GCNT4, SLC12A5, IQSEC2, LMTK2, PXDC1, LHX3, PLA2R1, ACRV1, MAGEB3, SNTG2, ZNF613, PTPRN, IL2,
KCNE1, SLC22A1, PDHA2, RAD21L1, EBF2, GRM5, ADAM22, GHRHR, ZNF460, AMHR2, ZZEF1, HRH4, ENTHD1, TMEM8B, LEP, PPP4R3B, PDGFA, NAP1L2, MYOZ3, PRKG1, NHLRC1, HIVEP2, POU6F2, RGS11, LOC124906741,
B3GALT4, GRAPL, SNW1, GOLGA6B, INCENP, AIRE, TLR6, OR2B2, OTOR, PDE12, LARGE1, GMIP, MSTN, IRGC, KIR2DS2, GOLPH3, CAPN11, IL3, PLEKHA2, RUNDC3B, RASA4B, CCDC7, SSX1, ADCYAP1R1, SLITRK2,
SCN11A, GJA5, JPH2, SBDS, TTBK2, CMKLR1, ANP32D, PCDHA3, HOXA3, OR10J1, MYH15, ANO3, ZNF3, DOT1L, KRT37, FER, PRMT8, KCNJ9, CCKAR, IFNA8, OR10H1, SLC19A3, TSBP1, CT55, GLRA3,
SLC2A4, KRT36, OMP, GRM6, RALYL, ANKMY1, SVEP1, TRAPPC13, OPRL1, NOVA1, ADAMTSL4, OPRPN, WDR55, RPE65, ADRA1D, RSPH10B2, RFPL1, ZAP70, ADCYAP1, ACKR2, ZNF674, MFNG, TMOD2, FPGT-TNNI3K, CHD6,
LRTM1, BBS7, LGALS12, ABL2, MMP25, TTLL7, PHLPP1, HHLA2, UGT2B4, ST3GAL5, NEURL1, MDM4, PRAMEF10, RARA, GNL1, EYA1, ARR3, PSG9, MYOT, H2AC4, KIR3DL1, GPR3, SPATA31C1, LIMD1, UIMC1,
CRYBA1, INPP5B, ZNF157, GABRR1, AGBL3, ALX4, GFI1B, IL18R1, OBSCN, GNA14, LINS1, CYSLTR2, CYP2E1, DIAPH3, ARL14, NR5A2, FBXW10B, CHRNA4, EVX1, GCM2, PTPN21, CRX, ZNF214, BCAN, ZNF81,
MAGEB1, MRLN, DSCAM, CENPQ, DYRK1B, PRICKLE3, MELTF, PIAS1, TRIP11, RNFT1, FRK, ATXN3, KCNMB3, NEUROD2, CER1, CYP4F2, NOL3, DOCK5, NTRK3, PLPP6, CFAP73, DDHD2, HEYL, SHOX, KIF5A,
IKZF3, AQP7, OR7C1, KCNV2, PHAF1, CETP, ZNF407, TCP10L, XRCC4, BRWD1, CDH8, SLC18A1, PDE6C, H2BC6, H2AP, TM4SF20, DCUN1D4, ADAM11, ST8SIA2, GHSR, ASB4, CHRNB4, GRIA1, FABP2, TSSK1B,
MED18, BMP8A, TFAP2A, TRMT11, PLK3, SEMA7A, NCR2, LOC100996709, PLCD1, F9, ZNF254, PCDHGA8, TULP2, RPL10L, ATP1B4, COQ6, ANXA13, CARMIL1, MYT1L, MASP2, TESK2, SPTBN5, SIRT4, RXFP3, CACNA1C,
RBM12B, INSL6, PCDHGB5, PRELP, THSD4, MANEA, STRN3, NECAB2, OPRM1, KRTAP9-9, ATP7A, LACTB2, FXYD7, CHRND, SLC35F6, OR2W1, ZNF280A, CACNB4, CYP2R1, ACSM5, LINC02854, THRA, NFX1, SLC39A9, ADPRH,
PPARGC1B, IL1RAPL1, ALK, NGB, ZNF234, PER1, CD5, LRCH1, GTF3C5, ADRB3, MKRN3, PNKP, TAC3, AANAT, CTNNA3, TAS2R9, CDC14A, HPSE2, AMBRA1, NPFFR1, FBN2, PIGA, KCNK13, PCDHA6, DIRAS2

Decreased expression (354):
ITFG1, FBXL12, SCAND1, HAT1, CNDP2, HACD3, PEG10, DNM1L, C2CD5, DSG2, HERPUD1, PPP2R3C, DNAJA3, COG2, CCNB1, CD320, HSD17B11, PCNA, SLC35F2, DUSP6, FAIM, TCTN1, TRIB3, TARBP1, HSPB1,
PGAM4, NCK1, CDC20, STUB1, HMGCS1, HEATR1, ISOC1, THAP11, HMGCR, ZDHHC6, TLCD3A, POLR2I, ADI1, ANKRD10, FDFT1, CCNB2, CCDC86, RPIA, TM9SF3, FASTKD5, MRPS16, YARS2, IDH1, DERA, YME1L1,
CEBPA, GRPEL1, SOAT2, NGRN, RAB5IF, MTX2, PSRC1, KDM3A, TMEM97, CAB39, TLE1, GTF2A2, INTS3, AKR7A2, B4GAT1, MAIP1, IARS2, DHRS7, TSPAN4, UGDH, SLC25A13, LDHD, PSMG1, MCFD2, MPHOSPH6,
CASP7, LAGE3, HMG20B, ICAM3, PLEKHJ1, MRPS2, SUPV3L1, LSM5, ITGB1BP1, CDKN1B, NVL, DFFB, NRIP1, MYL6B, LOC124907782, MSMO1, NUDT15, LAP3, COG7, CASP3, ITGB2, AURKB, CHMP4B, CHMP6, SCD,
UQCR11, PTPRK, DENND10, CDK5, NAGPA, ABCF3, NOL9, HSPE1, SNRNP25, EBNA1BP2, MINPP1, MRPL11, NLRP2B, GTPBP8, CBR1, ATP5MC3, LBR, PPP2CA, ZW10, GSTP1, PDIA6, SPG21, NDUFA3, PPID, SRSF9,
MRPL23, URB2, SPAG4, UQCC1, ACAA1, SSR1, TBCB, FABP5, MAPK13, PLK1, AGMAT, ATRAID, CCL20, TXNDC5, TMEM33, SLC2A6, STAT1, RPLP1, HSPA5, GOLT1B, ABL1, RARRES2, METTL9, EEF1E1, BABAM1,
LRRC47, SMG8, FGFR4, SMIM10L1, NOP10, RFXANK, LYPLA1, GFUS, MRPS22, IDI1, NR2F6, BCL7C, VDAC1, SRMS, TMEM109, CCT4, DNAJC9, CDK1, VAT1, S100A4, MTO1, ASDURF, EXOSC8, CNOT7, ALDH7A1,
GAMT, TMEM106C, VCAM1, NETO2, G3BP1, FKBP1B, WDR12, DYNLRB1, RUVBL1, TSEN2, MCUB, CALM3, COMMD9, SAC3D1, ISCU, ARPC5L, DDX47, MFF, ZWINT, EMC6, DHCR24, TUBA4A, DNAJA1, DFFA, PPP1CA,
COA4, KCTD15, CETN3, RPS17, NXT1, SNRPC, NACC2, GNAS, TRIAP1, WDR18, ITGAE, LAMTOR2, MYDGF, RRM2, MRPL4, CPVL, CDK2AP2, POLR2G, TBC1D10C, MYBL2, AMMECR1, CCNA2, DYNLL1, CDC34, MRPL33,
PTGES3, PHF10, C1R, TIMM8B, RNF167, MAP2K1, TIMM9, ALDH9A1, SUV39H1, ZNF586, PEPD, PLAT, RPL23A, RPL32, SLC25A1, EMC8, S100A9, MED28, PECR, PNO1, GALNT1, SMARCAL1, AK4, SLC4A2, RPL7A,
AKAP8, UBE2C, SDF2L1, ALDOC, PCBD1, PLBD1, GINS1, NUP54, RPS3A, TIMM10B, UQCR10, ZDHHC4, NDUFA7, ADISSP, COCH, SERPINH1, IGFLR1, MRPL34, RNF187, RANGRF, STAMBP, TFRC, INTS14, SERPINF1, TOR1A,
UROS, SMARCD2, CARHSP1, PRDX4, SLC7A5, LSM7, ACP2, TOM1L1, SQLE, VAPA, NDUFB4, ATP6V0B, RGS19, ATP6V0C, TNFRSF21, SPCS2, PPT1, MRPS17, CENPU, RNASE7, RFC4, DTYMK, UAP1, CYP51A1, ITGB7,
CLPP, VKORC1, RPS18, HINT1, CHCHD2, GGCT, KHSRP, PPY, MFAP1, ALG8, TIMCC, CTNNBL1, GEMIN6, PYCARD, TIMM13, OSBPL1A, HTD2, KANSL1, SDHC, RIDA, MLEC, UBE3C, RPS10, POP5, LSM3,
NDUFS2, ICE1, TMEM45A, PIK3R4, MEA1, ACSL3, ARID5B, CTSA, WDR37, POLG2, TOMM6, NUCB2, RPL41, NOL11, FBXW2, ALOX5AP, NCF1, MARCKSL1, RPL36, NPTX1, ELAVL1, SF3B5, HEATR3, DDOST, HPN,
RAB38, LSM2, LOC107986346, TM9SF2

Gene set: CRCGN014_HEPG2_24H:A17
oxyquinoline 40.2 um perturbation at 24 h in HEPG2 (Carcinogenome)
